Organism: Homo sapiens
Source: Harmonizome dataset LINCS L1000 CMAP Signatures of Differentially Expressed Genes for Small Molecules
Set type: small molecule perturbation
Association: gene-small molecule associations by differential expression of gene following small molecule perturbation
Measurement: gene expression by L1000 assay

Increased expression (126):
- 1060P11.3
- ABAT (4-aminobutyrate aminotransferase)
- ABCA5 (ATP binding cassette subfamily A member 5)
- ABHD4 (abhydrolase domain containing 4, N-acyl phospholipase B)
- ACSL1 (acyl-CoA synthetase long chain family member 1)
- ADGRG2 (adhesion G protein-coupled receptor G2)
- ADH6 (alcohol dehydrogenase 6 (class V))
- AKAP7 (A-kinase anchoring protein 7)
- AKR1C1 (aldo-keto reductase family 1 member C1)
- AKR1C2 (aldo-keto reductase family 1 member C2)
- AKR1C3 (aldo-keto reductase family 1 member C3)
- ALAD (aminolevulinate dehydratase)
- ANXA4 (annexin A4)
- BBOX1 (gamma-butyrobetaine hydroxylase 1)
- C5 (complement C5)
- CAT (catalase)
- CCNG2 (cyclin G2)
- CEBPA (CCAAT enhancer binding protein alpha)
- CES1 (carboxylesterase 1)
- CHL1 (cell adhesion molecule L1 like)
- CLDN8 (claudin 8)
- CPS1 (carbamoyl-phosphate synthase 1)
- CRYAB (crystallin alpha B)
- DBI (diazepam binding inhibitor, acyl-CoA binding protein)
- DCAF6 (DDB1 and CUL4 associated factor 6)
- DDAH2 (DDAH family member 2, ADMA-independent)
- DECR1 (2,4-dienoyl-CoA reductase 1)
- DEFB1 (defensin beta 1)
- EBP (EBP cholestenol delta-isomerase)
- EFNA1 (ephrin A1)
- EIF1AY (eukaryotic translation initiation factor 1A Y-linked)
- EPHX1 (epoxide hydrolase 1)
- ERBB2 (erb-b2 receptor tyrosine kinase 2)
- EYA2 (EYA transcriptional coactivator and phosphatase 2)
- FABP4 (fatty acid binding protein 4)
- FADS1 (fatty acid desaturase 1)
- FADS2 (fatty acid desaturase 2)
- FGA (fibrinogen alpha chain)
- FGB (fibrinogen beta chain)
- FGG (fibrinogen gamma chain)
- FOXO4 (forkhead box O4)
- GAS1 (growth arrest specific 1)
- GDPD5 (glycerophosphodiester phosphodiesterase domain containing 5)
- GLUL (glutamate-ammonia ligase)
- GM2A (ganglioside GM2 activator)
- GOLGA8H (golgin A8 family member H)
- GPER1 (G protein-coupled estrogen receptor 1)
- GPM6B (glycoprotein M6B)
- GPX3 (glutathione peroxidase 3)
- GSE1 (Gse1 coiled-coil protein)
- GSTA1 (glutathione S-transferase alpha 1)
- GSTA4 (glutathione S-transferase alpha 4)
- HDAC6 (histone deacetylase 6)
- HMGCS1 (3-hydroxy-3-methylglutaryl-CoA synthase 1)
- HMGN3 (high mobility group nucleosomal binding domain 3)
- HMOX1 (heme oxygenase 1)
- HOXA5 (homeobox A5)
- HSD17B4 (hydroxysteroid 17-beta dehydrogenase 4)
- HSDL2 (hydroxysteroid dehydrogenase like 2)
- HSPA1A (heat shock protein family A (Hsp70) member 1A)
- ID2 (inhibitor of DNA binding 2)
- ID4 (inhibitor of DNA binding 4)
- IMPA2 (inositol monophosphatase 2)
- KLHDC2 (kelch domain containing 2)
- KYNU (kynureninase)
- LBH (LBH regulator of Wnt signaling pathway)
- LMBRD1 (LMBR1 domain containing 1)
- LMO2 (LIM domain only 2)
- LSP1 (lymphocyte specific protein 1)
- LSS (lanosterol synthase)
- LY6D (lymphocyte antigen 6 family member D)
- MAF (MAF bZIP transcription factor)
- MAP2K6 (mitogen-activated protein kinase kinase 6)
- MFAP5 (microfibril associated protein 5)
- MINDY1 (MINDY lysine 48 deubiquitinase 1)
- MVP (major vault protein)
- MXI1 (MAX interactor 1, dimerization protein)
- MYO10 (myosin X)
- NBR1 (NBR1 autophagy cargo receptor)
- NFIL3 (nuclear factor, interleukin 3 regulated)
- NFKBIA (NFKB inhibitor alpha)
- NMRK1 (nicotinamide riboside kinase 1)
- NRCAM (neuronal cell adhesion molecule)
- NUPR1 (nuclear protein 1, transcriptional regulator)
- NYNRIN (NYN domain and retroviral integrase containing)
- OPN3 (opsin 3)
- ORAI3 (ORAI calcium release-activated calcium modulator 3)
- PAH (phenylalanine hydroxylase)
- PBLD (phenazine biosynthesis like protein domain containing)
- PCK1 (phosphoenolpyruvate carboxykinase 1)
- PDCD4 (programmed cell death 4)
- PDGFD (platelet derived growth factor D)
- PDLIM1 (PDZ and LIM domain 1)
- PHGDH (phosphoglycerate dehydrogenase)
- PHYH (phytanoyl-CoA 2-hydroxylase)
- PLAAT4 (phospholipase A and acyltransferase 4)
- PLEKHA5 (pleckstrin homology domain containing A5)
- PNRC1 (proline rich nuclear receptor coactivator 1)
- PSMB8 (proteasome 20S subunit beta 8)
- PYCARD (PYD and CARD domain containing)
- QKI (QKI, KH domain containing RNA binding)
- QPRT (quinolinate phosphoribosyltransferase)
- RXRA (retinoid X receptor alpha)
- SCGB1D2 (secretoglobin family 1D member 2)
- SELENBP1 (selenium binding protein 1)
- SERPINF1 (serpin family F member 1)
- SH3BGRL (SH3 domain binding glutamate rich protein like)
- SLC47A1 (solute carrier family 47 member 1)
- SLC4A4 (solute carrier family 4 member 4)
- SLPI (secretory leukocyte peptidase inhibitor)
- SNN (stannin)
- SOX11 (SRY-box transcription factor 11)
- ST6GALNAC2 (ST6 N-acetylgalactosaminide alpha-2,6-sialyltransferase 2)
- STAT3 (signal transducer and activator of transcription 3)
- TF (transferrin)
- TMEM97 (transmembrane protein 97)
- TMT1A (thiol methyltransferase 1A)
- TNFSF10 (TNF superfamily member 10)
- TSKU (tsukushi, small leucine rich proteoglycan)
- TXNIP (thioredoxin interacting protein)
- TYRP1 (tyrosinase related protein 1)
- UGCG (UDP-glucose ceramide glucosyltransferase)
- VAT1 (vesicle amine transport 1)
- VAV3 (vav guanine nucleotide exchange factor 3)
- YPEL5 (yippee like 5)
- ZSCAN18 (zinc finger and SCAN domain containing 18)

Decreased expression (125):
- APP (amyloid beta precursor protein)
- MT1E (metallothionein 1E)
- SMURF2 (SMAD specific E3 ubiquitin protein ligase 2)
- SPRY2 (sprouty RTK signaling antagonist 2)
- PGK1 (phosphoglycerate kinase 1)
- HES1 (hes family bHLH transcription factor 1)
- GSPT1 (G1 to S phase transition 1)
- IER3 (immediate early response 3)
- CEACAM1 (CEA cell adhesion molecule 1)
- BMP4 (bone morphogenetic protein 4)
- SLCO4A1 (solute carrier organic anion transporter family member 4A1)
- RRS1 (regulator of ribosome synthesis 1)
- ELK3 (ETS transcription factor ELK3)
- VCAN (versican)
- RGCC (regulator of cell cycle)
- CCN1 (cellular communication network factor 1)
- FHL2 (four and a half LIM domains 2)
- EREG (epiregulin)
- IMP4 (IMP U3 small nucleolar ribonucleoprotein 4)
- TFPI (tissue factor pathway inhibitor)
- ALDH1A3 (aldehyde dehydrogenase 1 family member A3)
- RRP12 (ribosomal RNA processing 12 homolog)
- ODC1 (ornithine decarboxylase 1)
- FAM3C (FAM3 metabolism regulating signaling molecule C)
- FUT8 (fucosyltransferase 8)
- PHLDA2 (pleckstrin homology like domain family A member 2)
- FOSL1 (FOS like 1, AP-1 transcription factor subunit)
- NOP16 (NOP16 nucleolar protein)
- CDC25A (cell division cycle 25A)
- AKAP12 (A-kinase anchoring protein 12)
- DDX21 (DExD-box helicase 21)
- SOX4 (SRY-box transcription factor 4)
- TFF3 (trefoil factor 3)
- LIF (LIF interleukin 6 family cytokine)
- CCN2 (cellular communication network factor 2)
- LGALS8 (galectin 8)
- WARS1 (tryptophanyl-tRNA synthetase 1)
- INPP1 (inositol polyphosphate-1-phosphatase)
- FRY (FRY microtubule binding protein)
- YRDC (yrdC N6-threonylcarbamoyltransferase domain containing)
- HSPH1 (heat shock protein family H (Hsp110) member 1)
- ADM (adrenomedullin)
- WDR3 (WD repeat domain 3)
- ENC1 (ectodermal-neural cortex 1)
- ENO2 (enolase 2)
- RGS5 (regulator of G protein signaling 5)
- RRM2 (ribonucleotide reductase regulatory subunit M2)
- ANXA3 (annexin A3)
- CCDC86 (coiled-coil domain containing 86)
- TFF1 (trefoil factor 1)
- IFRD2 (interferon related developmental regulator 2)
- KDELR3 (KDEL endoplasmic reticulum protein retention receptor 3)
- CEMIP2 (cell migration inducing hyaluronidase 2)
- DUSP6 (dual specificity phosphatase 6)
- TNC (tenascin C)
- MMP12 (matrix metallopeptidase 12)
- SLC25A32 (solute carrier family 25 member 32)
- ACTN1 (actinin alpha 1)
- EXOSC4 (exosome component 4)
- GEM (GTP binding protein overexpressed in skeletal muscle)
- SERPINE1 (serpin family E member 1)
- MYC (MYC proto-oncogene, bHLH transcription factor)
- AREG (amphiregulin)
- TM4SF1 (transmembrane 4 L six family member 1)
- NPY (neuropeptide Y)
- SPTBN1 (spectrin beta, non-erythrocytic 1)
- PHLDA1 (pleckstrin homology like domain family A member 1)
- SRM (spermidine synthase)
- STEAP1 (STEAP family member 1)
- FAT1 (FAT atypical cadherin 1)
- ETS2 (ETS proto-oncogene 2, transcription factor)
- NOP56 (NOP56 ribonucleoprotein)
- YBX3 (Y-box binding protein 3)
- MT1G (metallothionein 1G)
- NFE2L3 (NFE2 like bZIP transcription factor 3)
- S100A6 (S100 calcium binding protein A6)
- COL1A1 (collagen type I alpha 1 chain)
- CALU (calumenin)
- TSPAN4 (tetraspanin 4)
- NOP2 (NOP2 nucleolar protein)
- GYG1 (glycogenin 1)
- EPB41L2 (erythrocyte membrane protein band 4.1 like 2)
- TNFRSF12A (TNF receptor superfamily member 12A)
- CXCL8 (C-X-C motif chemokine ligand 8)
- IGKV4-1 (immunoglobulin kappa variable 4-1)
- F2RL1 (F2R like trypsin receptor 1)
- PDAP1 (PDGFA associated protein 1)
- ITGB5 (integrin subunit beta 5)
- PNO1 (partner of NOB1 homolog)
- CD9 (CD9 molecule)
- CD58 (CD58 molecule)
- ARHGAP29 (Rho GTPase activating protein 29)
- MCL1 (MCL1 apoptosis regulator, BCL2 family member)
- GPRC5A (G protein-coupled receptor class C group 5 member A)
- KRT18 (keratin 18)
- COL3A1 (collagen type III alpha 1 chain)
- JAG1 (jagged canonical Notch ligand 1)
- ENO1 (enolase 1)
- TIMP1 (TIMP metallopeptidase inhibitor 1)
- NOC3L (NOC3 like DNA replication regulator)
- PRNP (prion protein (Kanno blood group))
- RAPGEF5 (Rap guanine nucleotide exchange factor 5)
- GLRX (glutaredoxin)
- ASPH (aspartate beta-hydroxylase)
- CD55 (CD55 molecule (Cromer blood group))
- RGS4 (regulator of G protein signaling 4)
- PNP (purine nucleoside phosphorylase)
- PFKP (phosphofructokinase, platelet)
- RAB5C (RAB5C, member RAS oncogene family)
- MAFF (MAF bZIP transcription factor F)
- MT1X (metallothionein 1X)
- ITGA6 (integrin subunit alpha 6)
- EIF1AX (eukaryotic translation initiation factor 1A X-linked)
- SPRED2 (sprouty related EVH1 domain containing 2)
- TSR1 (TSR1 ribosome maturation factor)
- EGR1 (early growth response 1)
- CEMIP (cell migration inducing hyaluronidase 1)
- ERG (ETS transcription factor ERG)
- NOLC1 (nucleolar and coiled-body phosphoprotein 1)
- THBS1 (thrombospondin 1)
- HBEGF (heparin binding EGF like growth factor)
- HMGA1 (high mobility group AT-hook 1)
- SLC16A3 (solute carrier family 16 member 3)
- PLAT (plasminogen activator, tissue type)
- EPHA2 (EPH receptor A2)

Gene set: BRD-K37687095_AZD-8330_HEPG2_24_h_1.11_um
